# 4EGI-1_SNU-1

Organism: Homo sapiens
Source: Harmonizome dataset Tahoe Therapeutics Tahoe 100M Perturbation Atlas
Set type: drug perturbation
Association: gene-drug perturbation associations by differential expression of gene following drug perturbation
Measurement: gene expression by RNA-seq

4EGI-1 perturbation in SNU-1 cell line (Tahoe Therapeutics)

Increased expression (100):
- PDE4D (phosphodiesterase 4D)
- EGFR (epidermal growth factor receptor)
- ZEB1 (zinc finger E-box binding homeobox 1)
- PDGFC (platelet derived growth factor C)
- ADAM10 (ADAM metallopeptidase domain 10)
- ZNF608 (zinc finger protein 608)
- ZFAND3 (zinc finger AN1-type containing 3)
- SOX6 (SRY-box transcription factor 6)
- ANXA1 (annexin A1)
- NCEH1 (neutral cholesterol ester hydrolase 1)
- EEF1A1 (eukaryotic translation elongation factor 1 alpha 1)
- NFAT5 (nuclear factor of activated T cells 5)
- ERO1A (endoplasmic reticulum oxidoreductase 1 alpha)
- SPATS2L (spermatogenesis associated serine rich 2 like)
- TSC22D1 (TSC22 domain family member 1)
- HSPA8 (heat shock protein family A (Hsp70) member 8)
- LOXL3 (lysyl oxidase like 3)
- TBL1XR1 (TBL1X/Y related 1)
- MEF2A (myocyte enhancer factor 2A)
- EZR (ezrin)
- EPS8 (EGFR pathway substrate 8, signaling adaptor)
- EIF4A2 (eukaryotic translation initiation factor 4A2)
- ITGB1 (integrin subunit beta 1)
- MYOF (myoferlin)
- EEF2 (eukaryotic translation elongation factor 2)
- MACROD2 (mono-ADP ribosylhydrolase 2)
- CRIM1 (cysteine rich transmembrane BMP regulator 1)
- PICALM (phosphatidylinositol binding clathrin assembly protein)
- PLPP3 (phospholipid phosphatase 3)
- DUSP4 (dual specificity phosphatase 4)
- TMEM65 (transmembrane protein 65)
- ATP9B (ATPase phospholipid transporting 9B)
- SGMS2 (sphingomyelin synthase 2)
- ARID1A (AT-rich interaction domain 1A)
- LMCD1 (LIM and cysteine rich domains 1)
- YAP1 (Yes1 associated transcriptional regulator)
- B4GALT5 (beta-1,4-galactosyltransferase 5)
- HIVEP2 (HIVEP zinc finger 2)
- KPNA4 (karyopherin subunit alpha 4)
- NBAS (NBAS subunit of NRZ tethering complex)
- EXT1 (exostosin glycosyltransferase 1)
- HDAC9 (histone deacetylase 9)
- PDE4B (phosphodiesterase 4B)
- SAMD4A (sterile alpha motif domain containing 4A)
- PLK2 (polo like kinase 2)
- USP24 (ubiquitin specific peptidase 24)
- EIF4B (eukaryotic translation initiation factor 4B)
- GALNT5 (polypeptide N-acetylgalactosaminyltransferase 5)
- SPTAN1 (spectrin alpha, non-erythrocytic 1)
- LRRC7 (leucine rich repeat containing 7)
- BMP2K (BMP2 inducible kinase)
- ANK2 (ankyrin 2)
- CCNL1 (cyclin L1)
- JMJD1C (jumonji domain containing 1C)
- RPS6KC1 (ribosomal protein S6 kinase C1)
- CTNNA1 (catenin alpha 1)
- PPP3R1 (protein phosphatase 3 regulatory subunit B, alpha)
- EP300 (EP300 lysine acetyltransferase)
- NFKB1 (nuclear factor kappa B subunit 1)
- ATOSA (atos homolog A)
- EML4 (EMAP like 4)
- ILRUN (inflammation and lipid regulator with UBA-like and NBR1-like domains)
- UHMK1 (U2AF homology motif kinase 1)
- UBQLN1 (ubiquilin 1)
- RPL3 (ribosomal protein L3)
- DSCAM (DS cell adhesion molecule)
- PTBP2 (polypyrimidine tract binding protein 2)
- WAC (WW domain containing adaptor with coiled-coil)
- MBNL2 (muscleblind like splicing regulator 2)
- TGFBR3 (transforming growth factor beta receptor 3)
- ATP2A2 (ATPase sarcoplasmic/endoplasmic reticulum Ca2+ transporting 2)
- TRERF1 (transcriptional regulating factor 1)
- BACH2 (BACH transcriptional regulator 2)
- SGMS1 (sphingomyelin synthase 1)
- RBMS2 (RNA binding motif single stranded interacting protein 2)
- TACC2 (transforming acidic coiled-coil containing protein 2)
- ATP2C1 (ATPase secretory pathway Ca2+ transporting 1)
- CREB5 (cAMP responsive element binding protein 5)
- CRY1 (cryptochrome circadian regulator 1)
- PHC3 (polyhomeotic homolog 3)
- SMCHD1 (structural maintenance of chromosomes flexible hinge domain containing 1)
- USP47 (ubiquitin specific peptidase 47)
- KDM6A (lysine demethylase 6A)
- WDR43 (WD repeat domain 43)
- ECPAS (Ecm29 proteasome adaptor and scaffold)
- PPP1CB (protein phosphatase 1 catalytic subunit beta)
- ADAM9 (ADAM metallopeptidase domain 9)
- ZNF292 (zinc finger protein 292)
- TBC1D5 (TBC1 domain family member 5)
- FRMD6 (FERM domain containing 6)
- HABP4 (hyaluronan binding protein 4)
- MPP2 (MAGUK p55 scaffold protein 2)
- PCGF5 (polycomb group ring finger 5)
- TSC22D2 (TSC22 domain family member 2)
- ARHGEF12 (Rho guanine nucleotide exchange factor 12)
- PSMD14 (proteasome 26S subunit, non-ATPase 14)
- MAPK1 (mitogen-activated protein kinase 1)
- LRP12 (LDL receptor related protein 12)
- QKI (QKI, KH domain containing RNA binding)
- ARIH1 (ariadne RBR E3 ubiquitin protein ligase 1)

Decreased expression (100):
- PTMA (prothymosin alpha)
- GAPDH (glyceraldehyde-3-phosphate dehydrogenase)
- TPT1 (tumor protein, translationally-controlled 1)
- RPS6 (ribosomal protein S6)
- RPS8 (ribosomal protein S8)
- HSP90AA1 (heat shock protein 90 alpha family class A member 1)
- RPL35A (ribosomal protein L35a)
- RPL26 (ribosomal protein L26)
- RPL31 (ribosomal protein L31)
- RPL37A (ribosomal protein L37a)
- RPLP1 (ribosomal protein lateral stalk subunit P1)
- RPL9 (ribosomal protein L9)
- NAP1L1 (nucleosome assembly protein 1 like 1)
- RPS12 (ribosomal protein S12)
- ACTG1 (actin gamma 1)
- RPS3 (ribosomal protein S3)
- RPS23 (ribosomal protein S23)
- RPLP2 (ribosomal protein lateral stalk subunit P2)
- CPED1 (cadherin like and PC-esterase domain containing 1)
- RPL36 (ribosomal protein L36)
- RPL34 (ribosomal protein L34)
- RPS19 (ribosomal protein S19)
- RPL11 (ribosomal protein L11)
- RPL12 (ribosomal protein L12)
- FOXP1 (forkhead box P1)
- RPL23 (ribosomal protein L23)
- RPS27A (ribosomal protein S27a)
- RPS25 (ribosomal protein S25)
- HSPB1 (heat shock protein family B (small) member 1)
- TMSB10 (thymosin beta 10)
- MKI67 (marker of proliferation Ki-67)
- RBMS3 (RNA binding motif single stranded interacting protein 3)
- CENPF (centromere protein F)
- RPL19 (ribosomal protein L19)
- NAV2 (neuron navigator 2)
- RPL32 (ribosomal protein L32)
- RPS24 (ribosomal protein S24)
- CALM2 (calmodulin 2)
- RPL7A (ribosomal protein L7a)
- RPS13 (ribosomal protein S13)
- B2M (beta-2-microglobulin)
- PFN1 (profilin 1)
- TOP2A (DNA topoisomerase II alpha)
- RPS29 (ribosomal protein S29)
- SMC4 (structural maintenance of chromosomes 4)
- RPL28 (ribosomal protein L28)
- NUCKS1 (nuclear casein kinase and cyclin dependent kinase substrate 1)
- RPS21 (ribosomal protein S21)
- RPS27 (ribosomal protein S27)
- HSPD1 (heat shock protein family D (Hsp60) member 1)
- HSP90B1 (heat shock protein 90 beta family member 1)
- S100A6 (S100 calcium binding protein A6)
- RPLP0 (ribosomal protein lateral stalk subunit P0)
- RPS17 (ribosomal protein S17)
- PKM (pyruvate kinase M1/2)
- RACK1 (receptor for activated C kinase 1)
- MT2A (metallothionein 2A)
- VIM (vimentin)
- RPL18 (ribosomal protein L18)
- RPL13A (ribosomal protein L13a)
- S100A10 (S100 calcium binding protein A10)
- DIAPH3 (diaphanous related formin 3)
- ARL6IP1 (ARL6 interacting reticulophagy regulator 1)
- WSB1 (WD repeat and SOCS box containing 1)
- B3GALT1 (beta-1,3-galactosyltransferase 1)
- RPS16 (ribosomal protein S16)
- GNAS (GNAS complex locus)
- RPS11 (ribosomal protein S11)
- CACNB4 (calcium voltage-gated channel auxiliary subunit beta 4)
- BMP10 (bone morphogenetic protein 10)
- CCND1 (cyclin D1)
- SMC3 (structural maintenance of chromosomes 3)
- VCL (vinculin)
- TPM4 (tropomyosin 4)
- RPS14 (ribosomal protein S14)
- PNISR (PNN interacting serine and arginine rich protein)
- NBEA (neurobeachin)
- HNRNPH1 (heterogeneous nuclear ribonucleoprotein H1)
- S100A9 (S100 calcium binding protein A9)
- AGAP1 (ArfGAP with GTPase domain, ankyrin repeat and PH domain 1)
- TPX2 (TPX2 microtubule nucleation factor)
- MYL12B (myosin light chain 12B)
- RPS5 (ribosomal protein S5)
- STAT1 (signal transducer and activator of transcription 1)
- FTL (ferritin light chain)
- RPL36A (ribosomal protein L36a)
- ASPH (aspartate beta-hydroxylase)
- RPL5 (ribosomal protein L5)
- RPS15 (ribosomal protein S15)
- RPL8 (ribosomal protein L8)
- CALM1 (calmodulin 1)
- RPL30 (ribosomal protein L30)
- RPS10 (ribosomal protein S10)
- INPP4B (inositol polyphosphate-4-phosphatase type II B)
- LOC102724023 (glutamine amidotransferase class 1 domain containing 3B)
- POTEF (POTE ankyrin domain family member F)
- PABPC1 (poly(A) binding protein cytoplasmic 1)
- S100A4 (S100 calcium binding protein A4)
- NACA (nascent polypeptide associated complex subunit alpha)
- EIF1 (eukaryotic translation initiation factor 1)
